Set: Up-regulated Proteins In Cerebrospinal Fluid Of 12 Wk R6/2 Mice PXD004973
Species: Mus musculus
Database: Enrichr library HDSigDB Mouse 2021
Set type: gene signatures collected for Huntington's disease research
Resource: https://www.hdinhd.org/

Genes (9):
H4c2, Rnase4, H4c6, Igfbp4, H2az1, Efemp1, H2az2, Itih1, H4c14
